Organism: Mus musculus
Source: Enrichr library RNAseq Automatic GEO Signatures Mouse
Set type: genes differentially expressed between conditions of a GEO RNA-seq study

Up-regulated or higher (250):
Aars1, Abcf2, Adam9, Adamtsl4, Adrm1, Aen, Anp32b, Anxa3, Ap2m1-ps, Aprt, Atp5mc1, Atp5mc3, Atp5po, Atp6v0c, B4galnt1, Banf1, Bax, Bcl2a1a, Bcl2a1d, Bcl2l1, C1qbp, Capg, Ccdc86, Ccnd2, Ccng1,
Ccr1, Cd300lf, Cd9, Cdkn1a, Cebpb, Cfl1, Ch25h, Clec4n, Clec5a, Cnr2, Colgalt1, Commd3, Coro1a, Coro1c, Coro2a, Cox5a, Cox6b1, Cpt1a, Crlf2, Ctps1, Cxcl14, Cyb5r3, Dcxr, Ddx21, Ddx28,
Ddx39a, Def6, Dpep2, Ebna1bp2, Eef1g, Eif2s1, Eif3b, Eif3g, Eif3i, Eif4a-ps4, Eif5a, Eif6, Elob, Emb, Emilin1, Eno1, Ergic1, Erhrt-ps, Exoc4, Fgr, Fkbp1a, Fmnl3, Galns, Gapdh, Gar1,
Gars1, Gk, Gm10053, Gm10359, Gm15501, GM20390, Gnl3, Gpaa1, Gpatch4, Gpr35, Gpr84, Gsr, Hacd2, Hint1, Hmga1, Hmgn1, Hmgn2, Hnrnpab, Cpd, Idh3a, Il4ra, Irf7, Itgal, Itgam, Itgax,
Jak3, Kank3, Klhdc4, Krtcap2, Ldha, Lfng, Lgals9, Lhfpl2, Lrrc59, Man2a2, Map3k20, Mapkapk3, Mcm2, Mdm2, Mfsd12, Mif, Mmp14, Mrpl52, Mrto4, Ms4a4c, Ms4a6c, Ms4a6d, Msr1, Mt1, Mthfd2,
Myl12a, Ncf1, Ndufa12, Nek6, Nhp2, Niban2, Nme1, Nolc1, Nomo1, Nt5dc2, Ntpcr, Nubp1, Nucb2, Nucleolin, Nudcd2, Oplah, Pa2g4, Paqr7, Pdlim7, Pgam1, Pgd, Pgs1, Phb2, Phlda3, Pkm,
Plek, Plin2, Plk3, Pmepa1, Pno1, Pnp, Ppp1r14b, Pprc1, Prelid1, Prelid3b, Prpf31, Psma6, Psmb2, Psmb3, Psmb4, Psmb6, Psmb7, Psmc1, Psmc3, Psmc4, Psmc5, Psmd13, Psmd14, Psmd2, Psmd3,
Psmd4, Psmd6, Ptpn1, Ptpn7, Rack1, Ran, Ranbp1, Rap2a, Relt, Rhbdf2, Rnf34, Rpl10a, Rpl14, Rpl15, Rpl26, Rpl28, Rpl29, Rpl31, Rpl35, Rpl36al, Rpl8, Rps17, Rps19, Rps26, Rps27l,
Rps8, Rrp1b, Rrp9, Rtcb, Samsn1, Sars1, Sdc4, Sesn2, Spp1, Siglec1, Slc12a4, Slc16a3, Slc19a2, Slc25a22, Slc25a5, Slc38a12, Slc39a14, Slc7a5, Slfn1, Slfn2, Smdt1, Smim3, Srgn, Srm, Sulf2,
Tagln2, Taldo1, Tfdp1, Tgfbi, Thyn1, Timeless, Timm23, Tmbim1, Tmed3, Tmem119, Tomm40, Treml6, Tsr1, Tuba1b, Tubb5, Tubb6, Txn1, Txnrd1, U2af1, Ucp2, Unc119, Uqcrb, Utp18, Vasp, Ybx3

Down-regulated or lower (250):
9930111J21Rik1, 9930111J21Rik2, Abca9, Abcc5, Abcg3, Acsl1, Acsl3, Adam22, Adgre4, Adgre5, Adgrl3, Adrb2, Agmo, Ago4, Ahnak, Akr1c21, Antxr2, Aph1c, Apol7c, Arhgap15, Arhgap17, Arhgap5, Arhgef6, Atg16l2, Atp2c1,
Atp8a1, AW549877, BC017643, BC035044, BC049352, Bco2, Calcoco1, Calhm2, Casp1, Casp2, Cat, Cbfa2t3, Cbx7, Ccdc171, Cd1d1, Cd37, Cd74, Cd82, Cenpa, Cep112, Cep120, Cfh, Cgnl1, Ciita, Clec2i,
Clk1, Cln8, Cmah, Cpq, Crebrf, Ctnnd2, Cxcl9, Cyp27a1, Cyria, Dclre1c, Dennd1a, Dgkg, Dguok, Dhx40, Dipk1a, Dnase1l3, Dock1, Dock11, Dock7, Dse, Enpp4, Eps8l1, Ets1, Exoc6b, Exosc6,
F830016B08Rik, Fam110b, Fam174a, Fbxl12, Fbxo32, Fgl2, Flnb, Fmo5, Fnip1, Foxp1, Gbp2, Gbp2b, Gm12185, Gm20696, Gm42669, Gm42927, Gm43302, Gm8818, Gpr18, Gpr34, Grk3, Gstm1, Gvin4, H1f2, H2-Aa,
H2-Ab1, H2-DMb1, H2-Eb1, H2-K2, H2-Oa, H2-Ob, H2-T23, H2ac25, Hacd4, Hltf, Hpgd, Hs3st3a1, Ifi203, Igf1, Ighm, Iigp1c, Il15, Inpp4a, Insr, Ip6k1, Iqgap2, Itga4, Itga8, Itga9, Kcnj2,
Kif3c, Klhl24, Kmt2a, Kmt2e, Kmt5c, Letm2, Lilra5, Lpar5, Lpar6, Map2k6, Matk, Mef2c, Mink1, Mmp13, Ms4a14, Mxi1, Mycbp2, Mycl, N4bp2l1, Nedd9, Negr1, Nfkbie, Niban1, Nlrc5, Nod1,
Nr3c1, Numa1, Otud1, Oxct1, P3h2, Parp8, Pck1, Pcmtd2, Pcyt1a, Pcyt1b, Pde4dip, Pdxk, Plxna4, Ppfibp2, Prcp, Prkch, Prxl2a, Psme2b, Ptchd1, Ptprc, Ptpro, Pmp22, Rabgap1l, Ralgps2, Ramp1,
Rasa4, Rcbtb2, Rgl1, Rassf4, Rnase6, Rpl17-ps5, Rps6ka5, Samd9l, Scd2, Selenop, Sema6d, Spic, Serpinb8, Sft2d2, Sgk3, Shprh, Sipa1l1, Sirpb1a, Slamf7, Slamf8, Slc16a7, Slc28a2, Slc40a1, Slc44a1, Slc44a2,
Slc46a3, Slc9a9, Slco3a1, Snx29, St3gal1, St6gal1, St8sia4, St8sia6, Stag2, Stard8, Stbd1, Stom, Stx16, Supt3, Syne2, Tanc2, Tcp11l2, Tgtp2, Tle1, Tlr12, Tlr4, Tmcc3, Tmem140, Tmem191, Tmem35b,
Tmem51, Tmem64, Tmem67, Tmem71, Tns3, Tpcn1, Tspan13, Tspan33, Ttll5, Txndc16, Usp11, Utp14b, Vav2, Vcpip1, Washc4, Xcr1, Ypel2, Zbtb20, Zbtb38, Zc3h12d, Zfp395, Zfp53, Zfp781b, Zfp950, Zfyve28

Set: Cd64 F4 80Hi Cisplatin-Induced GSE135921 2
Study: GSE135921
